AIM2
Homo sapiens, Harmonizome dataset LINCS L1000 CMAP CRISPR Knockout Consensus Signatures

absent in melanoma 2. AIM2 is a member of the IFI20X /IFI16 family. It plays a putative role in tumorigenic reversion and may control cell proliferation. Interferon-gamma induces expression of AIM2. [provided by RefSeq, Jul 2008] (NCBI Entrez Gene Database, 9447)

Link: https://ncbi.nlm.nih.gov/gene/9447
Set type: gene perturbation
Association: gene-gene associations by differential expression of gene A following perturbation of gene B
Measurement: gene expression by L1000 assay

Increased expression (250):
MAP7 CNPY3 CTSZ NVL PMP22 GNA11 AGAP1 REEP1 MBL2 GPX3 LYN RPS4Y1 PAX6 SMC1A SUB1 ASPH PHACTR2 ST18 RCAN2 PRKAR2B PDLIM3 VLDLR YBX3 PLA2G2A DES
COL4A5 SKIC2 AGT IPO5 IMPA2 SRC SERPINF1 FASN AKR1C3 SLC29A1 IGFBP1 ACTB IDO1 SLIT2 C3 SPART SERPINB8 NBPF10 PPP1R1A MOCOS GCH1 RHOBTB3 AP1S2 KLHDC3 APOA2
SDC2 PLIN1 DLK1 MAN2A1 COL6A2 DEGS1 CBX6 INPP5A ELOVL5 SVIL BAG2 DYNLL1 AKR1C2 CXCL9 GAL RTN2 ITPR3 GPC3 FADS1 HOMER2 SNHG14 FRS2 ENPP1 AKR1C1 NAV3
PCSK1 COL4A6 LGALS13 LIMCH1 ADAM28 AFP CILP HNRNPA3 PYGL SNX7 DHDDS OBSL1 ABCC10 TARDBP RBPMS SHTN1 FGL2 CLGN DDX21 INSM1 TLE2 PROCR POLR2D FBLN1 IDH3A
FOXF2 TOX3 H2AZ2 STEAP3 L1CAM TCERG1 MTA1 EREG SEPTIN10 CD164 STK26 SCGN CGA HSPB8 COL15A1 PBX3 PLOD2 TULP4 SMTN CALCA EIF4G1 LAMP2 HOXB2 TGFBR3 ME1
PITX1 PGC RAD21 ISL1 ZBTB18 ALDH1A1 CXCL11 RAPSN ANGPT1 SRSF7 SYNM APOA1 LPAR1 PLPP2 UAP1 ELN CHGA DDX39A APOB CREB1 HNRNPM ANKRD10 CRLF1 BTBD3 LRRC1
FOXF1 PPP1CB AMIGO2 DUSP5 SRSF10 GPR37 MS4A6A H2AX SORBS1 FOXA2 FN1 SHOX2 AGPAT5 SQLE PDZRN3 ACTC1 GFOD3P CIDEC LGALS2 NFIC PERP DNMT1 AXL MEIS2 DDR2
NNT AHSG HOXA5 MAPK6 TNC PCLAF APLP1 ZBTB35 SLC30A5 SELENOW CFH DCHS1 CYB5R3 SNRNP70 SRSF3 CDC25B ZSCAN18 TTN PEG3 LGALS8 BCL2 CERK LUC7L3 P2RX4 TBC1D9
SLC9D1 PDE4DIP GYG2 MFAP4 CASQ2 PTGIS AKR1B10 CALML5 SFRP1 MCM2 ARMC8 MEX3D MYC FNDC3B PTCD3 MB AGR2 SPRY4 ETS2 LGMN RSRC2 DCLK1 SREBF1 G0S2 CHKB
CPB1 CCL8 CD1E DMPK CCDC68 DAPK1 F3 NAMPT NPTN MEN1 KLHL23 CALR TRMT11 LAPTM4B EEF1A2 SNRPB SSBP2 TYMP SST TBC1D16 SUN1 REC8 SERPING1 TPPP3 SOX13

Decreased expression (249):
NFATC3, MT1X, MT1H, MT1E, MT1G, IFI27, MT1HL1, CYP4B1, LSM5, GSTP1, JCHAIN, ALCAM, PHLDA1, CSRP2, TACSTD2, XIC, ADIRF, FXYD3, MT2A, TCN1, SEMA5A, CRYBG1, MT1F, THY1, ZMAT3,
CSTA, KRT14, SLC6A14, CRABP2, NPIPB3, CEACAM6, TP53I3, RGS4, AQP9, CYP1B1, EGFL6, DAXX, MRPS16, RPS27L, H2BC5, PPP1R16B, SORL1, SCGB2A2, ZNF185, TRIM29, HOPX, NTRK2, CXCL12, EIF1AY, ALDH5A1,
KRT5, CLIC5, COG7, C1orf54, STK10, ATOX1, TP53TG1, KLK10, XYLT1, GRB7, NETO2, IGFBP2, ASS1, ALOX5, FOLR1, LAMP3, CEMIP, BAX, PI3, KCNJ16, BBOX1, CEACAM5, PIP5K1B, CRK, SLC1A1,
SRGN, CEACAM7, BMP7, IKZF1, SPARC, ACTA2, SMAGP, CA12, S100A11, CYRIA, BANK1, TRIM22, GM2A, DSG3, POLR2J2, HSD11B2, TARP, AQP1, LMO2, NEBL, DDB2, CTSD, ECM1, LDB2, CYFIP2,
IFITM1, SLC2A1, FKBP11, RPS26, CAPG, KRT15, NUDT4, NMRK1, SLC2A10, MMP12, LY96, POU2AF1, GPR137B, CRABP1, LGALS3, RPS6KA2, BAMBI, RAPGEF2, ID3, DEFA4, RASGRP1, MME, DPEP1, TESC, CYP27B1,
FCGR3B, LINC00623, ARG1, GYPC, PDLIM2, IGFBP6, ATP8B1, CALB1, MRPL40, CSF2RB, MARCHF8, IFI16, PIGP, ID4, S100P, NT5E, CLEC11A, MSLN, IL1RN, CCN2, SOCS2, SYT1, ATP6V1F, NANS, ZNHIT1,
RELB, UBFD1, LAMTOR2, MFAP3L, MAFB, BCL2A1, SDC1, MXRA7, ENTPD1, ZNF430, SLPI, HMGCS2, MSMO1, IL2RG, NDUFA3, BHMT, RSL1D1, SH3YL1, ELOB, COL11A1, IMPDH2, IGFBP4, C5AR1, TAOK1, GNG5,
CYP4F3, KDM5D, HTRA1, ERAP2, IFIT3, IFITM2, SERPINB5, UROS, PON2, AREG, LY75, SEM1, GSTZ1, RNF187, CLDN8, PELI1, DGKA, BGN, RFTN1, MXI1, PCTP, ITK, SGK1, DPYS, SLC35A3,
CHST15, GSTK1, BACH2, BIRC3, GALNT6, PTK2B, ACOT7, RIPOR2, RHCG, ZBED2, FGFBP1, NDE1, RUNX3, ACP5, ARMCX2, SLAMF1, TMEM243, POLR2J, ADD3, ATP10B, CCL5, BTK, S100A12, FEZ1, FIS1,
ZNF652, CLIP2, GOLM1, PPID, MEPCE, S100A14, ANXA1, LSM8, GJA1, ZNF395, OASL, CARHSP1, FOXO1, ETHE1, CDK14, FUCA1, AMZ2, ZFP36L1, PTHLH, AOC1, ANO1, SERF2, DEFB1, CYTIP
